IRF9 OE HUMAN GSE50002 CREEDSID GENE 1659 UP
Homo sapiens, ChEA3 benchmark signatures

Content: genes that go up after a single transcription factor is knocked out, knocked down or overexpressed (GEO study)

Genes (180):
ACOT9, ADH1A, AGRN, AGT, AIF1L, AKAP12, ALDH1A3, ALDH2, ANGPTL4, ANGPTL7, ANXA8, APOF, APP, ARF4, ARG1, ARHGDIG, BST1, CALCA, CDCP2, CDK2AP2, CEACAM1, CGREF1, CHRNB1, CHST1, CISH,
CLCN7, CLDN1, CLTB, CMTR1, CNN2, CPM, CREG1, CRISPLD2, CSF1, CSRP1, CTDSP1, CTSD, CXCL1, CXCL10, CXCL17, CXCL2, DLK2, DPP7, DRD4, ECM1, EDN1, EFNB2, EPHX1, EXOSC2, FBLN2,
FOS, FOSB, FXYD5, GAA, GET1, GGCT, GLRB, GM2A, GPA33, GPD1, GSN, HEXA, HP, HSPA12A, HTRA1, ID3, IFIT1, IGFBP5, IL17RC, IL2RG, IRF1, IRF7, IRGM, ITGA2, KANK4,
KCNIP3, KIF5C, KLF10, KRT14, KRT15, KRT17, KRT19, KRT23, KRT6A, KRT7, KRT8, LAMB2, LAMB3, LAMC3, LBP, LGALS9, LIMD1, LTBP4, LXN, MACROH2A2, MAP1LC3A, MCAM, MICAL2, MIR27A, MIR338,
MLF2, MLPH, MRPS26, MRPS28, MSLN, NFKBIA, NFKBIZ, NRBF2, NTMT1, OBP2A, OGN, OLFML3, OMD, P2RY1, P2RY2, PADI2, PARM1, PCOLCE, PHYHD1, PIM1, PLAC8, PORCN, PRSS23, PSMB8, PTPRF,
PTTG1IP, RARRES1, RETNLB, RFLNB, RNF223, RSAD2, S100A16, S100A4, S1PR2, SCARF2, SCARNA13, SCARNA17, SCGB1A1, SCNN1A, SCNN1G, SDC1, SERPINB9, SERPINF1, SERPING1, SLC14A1, SLC35E3, SLC39A11, SLC43A2, SPON1, ST3GAL5,
STARD13, STEAP4, STRA6, SYT13, SYT17, TAGLN, TAPBP, TBX21, TCN2, TGFB2, TGM2, TICAM2, TIMP2, TMEM150A, TMEM223, TMSB4X, TNFAIP3, TNFSF10, TNNT2, TNP1, TNXB, TOMM5, TRPV4, TSPAN7, VTN,
WFDC12, WNT4, XDH, ZFP36, ZNHIT6
